SLC35C1
Homo sapiens, Harmonizome dataset LINCS L1000 CMAP CRISPR Knockout Consensus Signatures

solute carrier family 35 member C1 (NCBI Entrez Gene Database, 55343)

Link: https://ncbi.nlm.nih.gov/gene/55343
Set type: gene perturbation
Association: gene-gene associations by differential expression of gene A following perturbation of gene B
Measurement: gene expression by L1000 assay

Increased expression (250):
TM9SF3, USP7, ID1, FOXF1, PTCH1, PRDX2, ARHGEF12, AKR7A2, OLFM1, TFF3, AGR2, PIK3C2B, RGS5, MGLL, VWF, SLC26A2, MSLN, TOB1, FGFR1, NLGN4X, PTPRN2, MXRA5, SLC7A11, ADCY9, TNS3,
EEF1A2, CNOT4, TXNIP, REEP1, DOCK9, EFNB2, CFH, NR2F1, GSTM3, BST2, GREM1, EPB41L3, HELLS, SLIT2, LRP8, SPINK1, ALDH1A1, MSANTD2, CPS1, MYO5C, MYH11, VPS28, ACAT2, MATN2, CFD,
CLU, LUC7L3, PPP3CA, MECOM, SIDT2, TMSB15A, PBX1, KANK2, NUCKS1, IRS1, SLC30A1, KIAA0232, ACKR3, ITPR3, CBX1, CGA, RHOBTB3, MFHAS1, SFRP1, BTBD3, LAMP5, TCIM, MTMR11, HNRNPA2B1, HOXC6,
ADCY3, ENPP1, SYNE2, SNX1, NID2, CHN2, GATA2, NES, FRZB, SDC2, SCD5, SYNM, GRK5, PNISR, TFDP1, ZCCHC14, ACSL5, ESR1, PSMD11, MMP1, PBK, PLAT, RUFY3, TST, RASA4,
PIR, SLC35E2B, TFF1, TBX3, GPX2, GUSB, ADIRF, ZBTB38, CDC25B, G0S2, FBLN1, HDAC1, IL1R1, DYNLL1, NEMP1, CCND1, NOTCH2NLA, TBL1X, PER3, ARHGEF40, GAA, EDNRA, C2CD5, NOAZFP, PAN2,
PFKL, IRS2, ITGB5, PBX3, DPYSL3, HNRNPM, AKR7A3, CALCA, TXLNA, ZBTB20, SLC75A1, AMH, ZCCHC24, SLC24A3, APLP2, FOXF2, BMPR1A, ZEB1, SRSF1, LTBP2, CRISPLD2, GPX3, EXOSC10, NEAT1, NDNF,
ATP5IF1, AKR1C1, ETS2, SCRIB, SMARCC2, MFAP4, PCMTD2, NR2F2, CHN1, KIF14, COQ8A, NDUFAF3, BRD2, L1CAM, INSR, PDZD2, TSPAN13, TPSAB1, PAXIP1, FEM1B, NBPF10, PTP4A3, BASP1, GTSE1, ZC3H11A,
ARGLU1, FASN, NCOA6, TM4SF4, PDGFRL, HNRNPA1, MEIS1, MTUS1, SLC25A37, LCP1, EML3, CD302, BAZ2A, CPSF1, SQLE, PPA2, DHX15, SORD, IFRD2, RAB20, NPC1, KMT5B, UCP2, WNT5A, LONP2,
CDK5RAP3, PCGF3, DCPH1, ATP2A2, NID1, SCARB2, FRY, CREBBP, ADGRG2, ANGPTL2, AMIGO2, HSD17B2, GOLGA8A, UPF3A, DNMT1, CSTF2T, RPS6KA5, ARAP3, ANO1, USP22, TIMM17B, TRAF3, GNA11, IGF1, NFATC1,
FZD10, TMEM100, HMGN5, TBC1D16, PPARG, MAP3K5, SCD, TBC1D12, KRT18, ZMIZ1, PDGFC, DGAT1, OPHN1, TOB2, COLEC12, ECPAS, PCDH17, CDC20, RAPGEF2, SEMA6A, COL5A2, COL14A1, KRT8, TUBGCP3, KDM5D

Decreased expression (248):
LTF, S100A9, S100A8, CSTA, S100A7, KRT14, DNMT3A, TPM4, LCN2, TACSTD2, SLPI, KRT6A, GJA1, CEACAM6, SPRR1B, CRYAB, S100A2, FABP7, H1-2, BBOX1, MMP9, CCNB1IP1, KRT5, MAL, KRT16,
PI3, AQP3, CST7, CA2, CXCL13, SERPINB2, CD9, ALOX5AP, PDZK1IP1, DIPK1A, CEACAM8, ARG1, RNF167, CST6, PLBD1, IFI44, FOXG1, DEFA4, LAMP3, COG7, PEA15, KRT17, LGALS2, CALML5, CEACAM1,
IL1RN, IFI44L, LSP1, CTNND1, SELL, CLCA2, QPCT, HOPX, KLK5, MMP8, KRT15, ZNF91, POLG2, TUBB2A, KRT1, LY6D, PRAME, CD69, FCN1, PITX3, TNFSF10, LYPD3, LPAR6, STK38L, CAMP,
RNF125, KRT6B, PON3, MPO, FXYD2, IFI6, S100A12, TMEM45A, BIRC3, CIAO3, ITGAM, H2AC6, IFIH1, EREG, TARBP1, TPD52L1, SCEL, HTRA1, BPI, EMX2, DEFB1, TCL1A, NCF2, IL2RG, MMP7,
SNX3, TARP, SMAGP, JAG1, RAB38, CRABP2, HBD, NDRG2, CXCL8, UBE2L6, SUGCT, RHOB, ACTN1, DNAJB9, F2RL1, BCL2A1, YPEL5, CYBB, CNN3, CD3D, CCND2, MNDA, SLC2A3, SSR3, GABRP,
HACD1, SIX2, ANO10, SMURF2, KYNU, BEX4, GOLT1B, ZNF277, NIBAN1, GALNT1, CITED2, ATF3, COXFA4L2, YWHAH, P3H2, BAMBI, NRN1, RBM34, ACAP1, LBH, HDAC9, CD74, NPC2, NFATC3, CYP1B1,
CHKB, KLK7, FOSL2, CCDC88A, GLS, XCL1, SP100, CALML3, PTPRO, ZIC1, KRT2, HSPA2, KRT81, KRTAP1-1, CLDN7, MZB1, MGAM, CEMIP, POSTN, AMDHD2, SPRR1A, ETHE1, STAT1, PFKP, PKM,
CSRP3, PGLYRP1, CD59, KRT23, IGLL1, PCOLCE2, KLHL24, ZNF195, TUBA4A, FSCN1, LORICRIN, COCH, TSPAN1, HSPA6, SGK1, QRSL1, VASP, CLEC5A, CLEC4A, RIOK3, AIF1, RUBCNL, PADI2, RELB, S100A14,
GCA, ARL6IP5, FCER1A, MS4A1, PLSCR1, SLC1A1, TSPOAP1, H2BC5, RNASE6, CD84, CORO1A, SINHCAF, PLK2, ANXA3, SLC6A14, PNMA2, FGG, C1GALT1, APOBEC3G, MX1, CCN3, CDH16, SPINK5, SLC15A2, TNFAIP3,
CLDN8, PECR, PRUNE2, NKG7, PERP, PTHLH, ZNF43, TREM1, PRKCQ, RORA, DSP, IPO13, FOS, SCGB2A2, ZNF85, PVR, IFIT1, ATP6V1E1, IL32, KCTD12, USP18, ATP6V1D, EVI2A
